Organism: Homo sapiens
Source: Harmonizome dataset CMAP Signatures of Differentially Expressed Genes for Small Molecules
Set type: small molecule perturbation
Association: gene-small molecule associations by differential expression of gene following small molecule perturbation
Measurement: gene expression by microarray

Increased expression (99):
TRIM10, HTR2A, SCNN1B, PCP4, HBE1, ALDH4A1, VAC14, PCDHGA10, KRT24, TIAM2, PTCRA, RRH, OSMR, CRHR2, ATP2B3, ATP6AP2, AGFG1, N4BP1, HAP1, KPLCE, COL9A2, HUS1, LMTK1, HLA-DOA, ATP1B2,
CFAP45, ITM2A, DGKG, GPR137, ITPR2, COL2A1, SLC7A9, DPT, BAIAP2, ELOA2, OGFR, CYP2A7, FBXL8, BET1L, NELL2, SPEF1, RAPGEF5, ARID4B, EZR, CA14, CA12, FBXO21, PRTN3, RRP12, POMT2,
PPARD, MAGIX, SPRR2B, XIAP, H2BC14, OCLM, IGLL1, LGALS9, NPY2R, SCN5A, SHANK1, CLCA2, ZBED2, H2AC4, TNFRSF4, SLC17A7, SPTBN1, KLRA1P, FGF22, MEGF6, EMC3, SLC30A4, CD226, DHX34, ANXA10,
ABCC9, ICOSLG, RAD51B, COL5A1, PTCH2, BMP7, AICDA, TNFRSF25, NR6A1, ACACB, DOK4, ADAMTS7, THY1, APOC4, RIMS3, A4GNT, TBC1D30, CHI3L2, ALPL, SYT11, TSC2, EXOSC2, PRKCQ, SPTA1

Decreased expression (99):
- SPACA9 (sperm acrosome associated 9)
- LIME1 (Lck interacting transmembrane adaptor 1)
- MTHFSD (methenyltetrahydrofolate synthetase domain containing)
- FAABTP (fatty acid amide binding transmembrane protein)
- ENO3 (enolase 3)
- CBX4 (chromobox 4)
- SMO (smoothened, frizzled class receptor)
- USP27X (ubiquitin specific peptidase 27 X-linked)
- GLB1L (galactosidase beta 1 like)
- NFKBIL1 (NFKB inhibitor like 1)
- DNAJC28 (DnaJ heat shock protein family (Hsp40) member C28)
- BMP4 (bone morphogenetic protein 4)
- MAGEH1 (MAGE family member H1)
- SCUBE3 (signal peptide, CUB domain and EGF like domain containing 3)
- KCNMB3 (potassium calcium-activated channel subfamily M regulatory beta subunit 3)
- LRRK1 (leucine rich repeat kinase 1)
- PRR3 (proline rich 3)
- JUNB (JunB proto-oncogene, AP-1 transcription factor subunit)
- TSC22D4 (TSC22 domain family member 4)
- RNPEPL1 (arginyl aminopeptidase like 1)
- MEIS1 (Meis homeobox 1)
- ZNF702P (zinc finger protein 702, pseudogene)
- GREB1L (GREB1 like retinoic acid receptor coactivator)
- HROB (homologous recombination factor with OB-fold)
- SH3TC2 (SH3 domain and tetratricopeptide repeats 2)
- TMEM53 (transmembrane protein 53)
- PLD3 (phospholipase D family member 3)
- OVGP1 (oviductal glycoprotein 1)
- GDPD3 (glycerophosphodiester phosphodiesterase domain containing 3)
- H4C3 (H4 clustered histone 3)
- ZNF76 (zinc finger protein 76)
- WDR5B (WD repeat domain 5B)
- AURKC (aurora kinase C)
- SLC68A1 (solute carrier family 68 member 1)
- TNS4 (tensin 4)
- RNF122 (ring finger protein 122)
- BTBD8 (BTB domain containing 8)
- UBQLN4 (ubiquilin 4)
- ZNF324 (zinc finger protein 324)
- TAOK1 (TAO kinase 1)
- NUDT6 (nudix hydrolase 6)
- CLEC4E (C-type lectin domain family 4 member E)
- DRC9 (dynein regulatory complex subunit 9)
- S100A3 (S100 calcium binding protein A3)
- TMEM212 (transmembrane protein 212)
- MRNIP (MRN complex interacting protein)
- C1RL (complement C1r subcomponent like)
- APBB1 (amyloid beta precursor protein binding family B member 1)
- TRIM25 (tripartite motif containing 25)
- HOXA2 (homeobox A2)
- KRT34 (keratin 34)
- INPPL1 (inositol polyphosphate phosphatase like 1)
- CAMKMT (calmodulin-lysine N-methyltransferase)
- ERN2 (endoplasmic reticulum to nucleus signaling 2)
- HIVEP3 (HIVEP zinc finger 3)
- MICOS10P1 (MICOS10 pseudogene 1)
- SPRYD7 (SPRY domain containing 7)
- METTL16 (methyltransferase 16, RNA N6-adenosine)
- NT5C (5', 3'-nucleotidase, cytosolic)
- MBNL3 (muscleblind like splicing regulator 3)
- UNC93B1 (unc-93B1 regulator of TLR signaling)
- CYP17A1 (cytochrome P450 family 17 subfamily A member 1)
- NOL10 (nucleolar protein 10)
- IFIT2 (interferon induced protein with tetratricopeptide repeats 2)
- CCNJL (cyclin J like)
- NDP (norrin cystine knot growth factor NDP)
- CDON (cell adhesion associated, oncogene regulated)
- CCDC71 (coiled-coil domain containing 71)
- GRB7 (growth factor receptor bound protein 7)
- DUSP2 (dual specificity phosphatase 2)
- CTSF (cathepsin F)
- UBE2L6 (ubiquitin conjugating enzyme E2 L6)
- TRMT1L (tRNA methyltransferase 1L)
- BBC3 (BCL2 binding component 3)
- MCTP1 (multiple C2 and transmembrane domain containing 1)
- TUT1 (terminal uridylyl transferase 1, U6 snRNA-specific)
- DSCAM (DS cell adhesion molecule)
- TM7SF2 (transmembrane 7 superfamily member 2)
- AKR1B10 (aldo-keto reductase family 1 member B10)
- ADTRP (androgen dependent TFPI regulating protein)
- CLSPN (claspin)
- CPLANE1 (ciliogenesis and planar polarity effector complex subunit 1)
- GATB (glutamyl-tRNA amidotransferase subunit B)
- TINAGL1 (tubulointerstitial nephritis antigen like 1)
- POLR3D (RNA polymerase III subunit D)
- C8orf44 (chromosome 8 putative open reading frame 44)
- INO80D (INO80 complex subunit D)
- RNF126P1 (ring finger protein 126 pseudogene 1)
- LHPP (phospholysine phosphohistidine inorganic pyrophosphate phosphatase)
- HLA-J (major histocompatibility complex, class I, J (pseudogene))
- IFT54 (intraflagellar transport 54)
- FBRS (fibrosin)
- ENOX1 (ecto-NOX disulfide-thiol exchanger 1)
- ADAMTS3 (ADAM metallopeptidase with thrombospondin type 1 motif 3)
- GK3 (glycerol kinase 3)
- PADI1 (peptidyl arginine deiminase 1)
- HOXC11 (homeobox C11)
- EXD3 (exonuclease 3'-5' domain containing 3)
- MAST3 (microtubule associated serine/threonine kinase 3)

Gene set: griseofulvin-3664
